Perturbed factor: HIF1A (DataSet_01_156)
Organism: Homo sapiens
Source: KnockTF
Method: differential expression after knockdown or knockout of a transcription factor or cofactor; direction is not given

Most changed genes, in the source's order (500):
HIF1A DPP4 TSPAN7 UGT2B4 VCAN DDIT4 HSD17B2 PDK1 PFKFB3 GBP1 PFKFB4 KLHL13 SULT1C2 TACC1 RBP7 IL18 TNIK ACSM2B GSTA1 CES1 TSPAN15 BNIP3L POFUT4 GLIPR1 ALDOC
ZNF804A CDO1 SNORD25 PSD3 ODAM SLCO4C1 LOX PLAC8 CES1P1 TET1 HK2 MCC HP GJC1 SLC22A3 ARPC3 PPP1R3C CLMN ABCG2 CYBRD1 PCK1 GBP2 NEO1 ADAMTS2 TMEM45A
CPN1 EGLN3 SNORD22 SNORD27 PGC FGB MT1F NOC3L CYP2R1 SLC16A6 SNORA40 BHMT GPR39 PSMB9 COX7C ARFGAP3 P4HA1 HKDC1 KCNMB4 AKR1B10 SLC39A10 PDGFC ZNF248 RGL1 SLC71A1
SNORD30 KLF12 PECAM1 CASP1 C1S SNORD12C TSPAN13 BNIP3 CCN1 PITPNC1 KLF11 SPARC DPYD CDKN3 HORMAD1 FHIP1A KLF15 AZGP1 SNORD5 ZNF114 SNORD42B ACTA1 TAGLN NMI SERBP1
EML6 SNORD31 FMO5 ASB9 RBM24 SLC35F2 PART1 ADD3 GCA GTF2E2 HPR MT1G SERPING1 FXYD2 FGD6 DPYSL2 ACSL1 TMPRSS2 RBM47 SLC29A2 ARRDC4 SNORA1 MRPL21 DNA2 OSBPL10
ATP2B4 ERP27 HPX ZNF841 SNORD50B HES1 ABLIM1 RIT1 CCL16 NT5C2 RHBDL2 TNNI2 CKMT2 SULT1C4 MID1 BMAL1 PPIC LYSMD3 NRP2 CBX5 FABP3 DIO1 SYNE2 SNORA8 CEP57
PLOD2 TUBB1 FURIN DAB2 AASS IL1R1 TTR CDH1 ELOVL6 AP3M1 ZNF518A IFIH1 ZNF486 GXYLT2 IFIT5 L3MBTL4 ACSM2A SOCS2 ZNF860 MMP14 TGFA MGAT4B SNORD6 MANSC1 KNG1
ABCC3 CORO1A FYN FAM169A PPCS SATB2 PLEKHA1 ST6GAL1 DKK1 MSRB3 EIF5A2 PFKP FADS2 APBA2 PDZK1 RAB15 SNORD29 ACSS1 DMKN MYEF2 TNFRSF12A MIXL1 ZNF33B THBS1 ZNF615
STC2 PARP14 TMEM45B APOM APOF VLDLR ZNF670 SSC4D NHLRC2 CD4 SLC40A1 SPN SLC25A21 HAUS6 ARK2N FGL1 PDLIM3 VEGFA ARHGAP11A ENDOD1 PHKA1 AMZ2P1 WDR54 CPEB2 NPNT
ANXA3 MAT1A TMC7 SIRPA SLC25A16 APPBP2 SNORD26 SNORD49A CTSE PLAAT3 FAM184A COL2A1 PLEKHA2 PTGR1 FAM162A FKBP14 SERPINA3 PAPSS1 RNF122 SPOCK2 INPP5F TXNIP ACSM5 PNP ABCC2
ENTPD7 KIF20B KRTAP5-4 MBL2 COBL ASB4 WDR75 BBX DCAF12 NET1 ANG NOTUM G2E3 S100A11 ENAH ACE2 MTBP COQ5 RHOU ZNF506 FST FBN1 GPR137B ANKZF1 SPICE1
PLIN2 ALKBH8 SLC2A1 FBXO2 PGAM1 CYP3A43 FRMD5 EDA2R RGS10 ZDHHC21 SFN ZNF614 PARP9 MYCN CCDC138 RBP1 ELF4 CCDC69 IL1R2 CEP97 PCGF5 C18orf54 SNRPN KIFBP MAML2
PCYT1B RAB30 L3MBTL3 ZNF649 SNORD75 ZNF28 ZNF292 LDLRAD1 SNORD4B GDA FLJ37201 IFITM3 CLU SLFN5 HSPA4L HOMER2 CHEK2 TULP3 ANKRD13C-DT DCK RFLNB LCOR CASD1 BHLHA9 CD9
ARL5B ABAT SNORD44 CADPS2 FBXL21P PBLD KDM5B APBB2 SNORD80 CHST15 ANXA7 UHMK1 ZNF703 CD2AP PMAIP1 ZBTB25 WSB1 NARF SLC5A6 ECD CPEB4 ALDH8A1 DDX10 ZNF577 ZNF91
MT1E RCBTB1 RARRES2 RUFY2 JRKL KRCC1 SIT1 FRRS1 ING5 WDR76 ERCC6L EIF4E2 CD109 CSRP1 HCP5 ZYX SRXN1 FSTL3 AGXT FKBP11 DHRS3 H1-5 CYP4V2 KCTD6 SLC16A4
ORM2 ZFP37 SNX2 H3C7 SPRY1 OTUD7B ASS1 BCL2L11 PTEN ITPR1 CFB CTDSPL2 MPHOSPH6 RPPH1 NUP54 ARHGAP10 EID1 ARGLU1 H2BC9 ZFP82 AFP PINK1 BMS1P1 PDE4D NPAT
ATF3 PALLD PEX11B RFESD OBI1 ADGRG1 TMUB2 ZNF280A TAF1D DQX1 MCUB AQP3 CCNT2 BAK1 VSNL1 MACROH2A2 KMT5A DIPK1A POPDC1 FZD3 PLCD1 PLP1 HYLS1 TNS4 COX4I1
DENND4C LIN54 KPNA5 SP110 UPF2 ZNF687 SNORA4 KIFAP3 SPRR2D HLTF FDXACB1 KIF5B PGAP1 ZMYND8 EMP2 TTC3 MR1 CCDC6 TRIM21 RIMKLA MT1M CASP3 SNORD64 UGT2A3 AMDHD1
OTC SNORA49 ZNF689 H2BC14 ANAPC11 MCM10 NAA25 GNMT BTAF1 EIF4A2 GSTA2 EEF1AKMT2 SRP14 DTNA TK2 GNAI1 DTL CRIP3 BIRC3 C1orf115 MIR27B MYO1A CD7 NEK3 PPA1
TMEM208 FHIP2A CMTM3 ADH4 HOMER1 THUMPD1 SULT2A1 CLPB ADA RAPGEF6 PPTC7 PARP16 NUP160 MLYCD ARHGAP21 DUSP16 ALPK2 FAM20A BTG2 DRC4 ACSS3 CISD1 ABRAXAS2 ZNF836 NARS2
